Genes Down-Regulated In Expression In Quadriceps Muscle Of HSALR 41 Myotonic Dystrophy Mice (MOE430B Array) GSE14691
Mus musculus, Enrichr library HDSigDB Mouse 2021

Study: GSE14691
Set type: gene signatures collected for Huntington's disease research
Resource: https://www.hdinhd.org/

Genes (131):
Ablim3, Adgrf5, Adgrl2, Afdn, Aga, Ahctf1, Akr1b7, Alkbh6, Ap4e1, Arhgap29, Arhgap31, Arid2, Armc8, Asrgl1, Atp11c, Atpaf1, Bche, C2cd2, Calm1, Camsap1, Cavin2, Ccdc47, Ccdc82, Cd300lg, Cdh4,
Cfap97, Chd1, Chm, Cisd2, Cpsf6, Cryzl1, Dhdh, Diaph2, Dlc1, Ecpas, Ehd2, Eif1ax, Emc1, Enho, Erlec1, Fam78a, Fastkd3, Fbxl17, Filip1l, Flnb, Garre1, Gimap8, Gnaq, Gpihbp1, Gspt1,
Gucy1a1, Heca, Hoxc10, Jag1, Jam2, Jcad, Kcnf1, Kcnma1, Kdm6b, Lrrc39, Lrrc8c, Lrtm1, Man1a2, Mast2, Met, Mettl22, Mib1, Mkln1, Mmrn2, Mprip, Mreg, Nr2f2, Nrp1, Nufip2, Ociad2,
Osbpl6, Pard3, Pcgf3, Pdp1, Pds5b, Pdzd2, Pkn2, Plcd4, Pld2, Ppfia1, Ppp3cb, Prkab2, Prkce, Prpf4, Ptprb, Rabgap1l, Rapgef5, Rasal2, Rbfox1, Rc3h2, Rfesd, Rmdn1, Rnmt, Sdf4, Sec23ip,
Sec24a, Sec62, Sema3g, Sema6d, Setd5, Sik2, Slc30a1, Smox, Sptbn1, Strbp, Suco, Sulf2, Tardbp, Tdrd3, Tecpr2, Tm9sf3, Tmcc3, Trnp1, Tsc22d2, U2surp, Uba6, Ube2n, Ube2v2, Vezf1, Vps13d,
Xpnpep3, Xpot, Zc3h4, Zdhhc18, Zdhhc3, Zswim6
